Organism: Homo sapiens
Source: CM4AI KOLF21J CRISPRi Gene Perturbation Atlas, Harmonizome

Up-regulated genes (240):
CCDC68, UHRF2, NPB, GFY, AKR1C2, RAPSN, ENTPD3, HSF4, TMEM81, ZPLD1, ISL2, OR2B11, SGCG, CHRD, EPX, FAM167A, CCNA2, ZNF98, OR7C1, DRC1, CNGB1, NELFA, NAP1L1, FAM209A, SCML4,
CLPTM1L, RASGRP3, PTPN22, SLC38A4, SARDH, HAL, HLF, HIC1, COMP, LRRC63, AKNAD1, TMEM121, SLC66A3, B3GALT2, HEY1, C7orf25, RAG1, ANXA1, PSPH, ASCL3, METTL18, LGI1, ERICH4, SLC11A1, INSL6,
SLC17A8, C9orf152, MYH15, E2F8, IL21R, EXOC1L, FAM81B, ABLIM3, CD8A, ACP4, ANGPTL3, C1orf56, VAPA, FAM86B2, SPDEF, TLCD1, ARHGEF15, ART1, OR10A2, A3GALT2, MYEF2, FAM131C, ERVFRD-1, SSTR4, CLEC2B,
CPHXL2, ALOX15B, NPR3, FBXO39, FDX1, MIA, RGS21, HOPX, CHRM1, GPR17, PNPLA3, FAM153A, GARNL3, TMC2, GALP, RAD9B, PNPLA2, ORM2, ALOX5AP, NANOS3, ATOH7, PXN, S100G, PRSS51, TMEM171,
NOBOX, SLC9C2, NEU4, ATP1A4, CXCL2, CDH9, KIAA0040, NSG2, ZNF728, TMEM184A, AQP3, OPRL1, BTBD19, ZDHHC19, FCN1, GLIPR1L2, P2RY13, ZNF625, LIPI, NPAP1, LRRC66, PHAX, SPATS1, ARID1B, CYB561D2,
SLC28A1, ZNF831, OCSTAMP, NUP85, C14orf180, MTMR11, CHRND, TMEM191C, CLDN5, CRB1, TMC7, IDO2, OR1B1, CD79A, MRPL10, C19orf38, ARL14EPL, RPP21, LMNTD1, ANK3, MYO16, TCP11, MINDY4B, LGSN, MPZL2,
SDR16C5, DNAJC13, VSIG8, GLRA3, AVP, MEIG1, KPNA7, ITPR3, LGALS9, ZDHHC11B, CGN, ACVR2B, SPATA9, ABCG8, GGTA1, LMX1A, FGFBP1, PDXK, LRTM3, LYSMD1, ZFP28, NR1I2, MAEL, MARCOL, S100A14,
PKNOX1, RNASEL, B4GALT7, ZNF648, TMEM31, SST, ABHD15, CEP250, ZNF383, LHX2, VMO1, G0S2, CACNA1F, ITGBL1, PRAM1, NECTIN4, C22orf31, ADAM33, NAT2, CD68, SLC17A6, C1orf146, TMC3, RUNX3, PIGZ,
ESPNL, SPATA31G1, BRINP3, C11orf16, VSTM2A, DYNLL1, CNTLN, ADAP1, OTOP2, NOXRED1, SEMA3G, SERINC4, RGS8, CFAP54, LRRK2, SPINK6, SLC26A4, NBPF10, SLC6A2, SLC25A6, ALDH3B1, CATSPERZ, SLC39A4, DND1, GFAP,
SLC5A9, INSM1, STAB1, SPMAP2L, NTN5, PADI3, MRPL53, VSX2, TAFA2, DEFA5, KCNJ9, TREML1, RPP38, DMRT1, UMODL1

Silenced gene: RNF122
